# ALDOC

Organism: Homo sapiens
Source: CM4AI KOLF21J CRISPRi Gene Perturbation Atlas, Harmonizome

Up-regulated genes (204):
CXCL3, UBB, SLC5A7, APOL1, MAGEB17, PSMA6, IL16, AK7, TMEM40, NPBWR1, SOWAHB, BSPH1, HEPACAM, PSMA4, MEIOSIN, VGLL2, TEX46, TNFRSF19, CHRM1, MRPL39, CD6, SLC1A7, DEFB136, FAM153A, TRPV5,
PLEKHA3, CLEC18A, CCDC87, MYADML2, IL33, TMIGD3, ADAM29, DYNLRB2, FCN1, RP9, CSAG3, TREH, GLRA1, SPRR2G, KIAA1210, CFAP299, FAM222A, STAR, C1orf146, CSDC2, LCP1, QTRT1, DZIP1L, C4BPA, PLEK2,
CXorf58, FGFBP2, LAMB3, TAS2R19, MPV17L, MPV17L2, ARMC9, AJAP1, ARL6IP1, ASB4, HLF, WDFY4, CHRNA1, TTC22, PDIA2, CHI3L1, IGFBP2, MAJIN, CFP, FBXO47, GPAT2, CDH5, IFTAP, TBC1D26, BCL2A1,
RLN1, DNAI7, SLC25A52, CD5L, TRIML1, OSTM1, AMER2, SLC9C1, UBQLNL, EYA1, SIX6, GPHB5, DLX6, PKD2L1, MYADM, OR4M2, NPHP1, FIBIN, SPINT3, NXPH3, EZHIP, COX8C, EPS8L1, BTBD8, C11orf16,
S100A1, SMIM35, LYPD5, KHDC3L, CORO6, ANKRD22, CEP89, FFAR1, C1QL2, ZNF461, CIBAR2, SPINK14, CCR8, OR13A1, PSORS1C1, GRAPL, CRYGN, OSR1, EDN3, ABCA8, WT1, CXCR6, VWA3A, TRPV6, MAK,
ETV6, MYEOV, ZNF395, HPX, CCL5, GPR75, TMEM121, CYP4F12, PDE7B, PKDREJ, MLC1, H1-6, SPDYE8, CLASP2, MOS, NRAP, RHAG, MAGED4, RNASE6, APOC2, LHFPL7, RHEBL1, GJB3, ASB5, CALML3,
ICAM2, RRM1, GPR55, SSTR3, SIX3, AKR1C2, RASGRP3, STMN4, DUSP29, GC, TMEM267, TLNRD1, TRAT1, TRIM62, DYNC1I2, CTF1, ACKR1, FIMP1, LPXN, BRD1, RPL19, DHX57, SOSTDC1, UTS2R, C2CD4A,
H3C14, CXCR5, RGPD4, PNMA6F, MCMDC2, EOMES, SLC6A20, CLEC18C, TEKT2, PLAAT4, TMEM176B, TBX22, PSCA, SLC6A19, CLDN9, ASB15, GPR150, CLEC1A, RAPGEFL1, ANKRD55, FCGR3A, SEH1L, HSD17B13, TCEA3, KIF19,
GJD4, CD300LG, PARP3, G6PC1
